CRCGN017_MCF10A.WT.HP_24H:N08
Homo sapiens, Harmonizome dataset Carcinogenome Chemical Perturbation Carcinogenicity Signatures

ethylbenzene 33.43 um perturbation at 24 h in MCF10A.WT.HP (Carcinogenome)

Set type: small molecule perturbation
Association: gene-small molecule perturbation associations by differential expression of gene following small molecule perturbation
Measurement: gene expression by L1000 assay

Increased expression (28):
CCNA1, LOXL1, CASP2, DYRK3, STAT3, WIF1, PACSIN3, KLHL21, CHEK1, HBB, WASF3, TBX2, ID2, USP6NL, KDM5A, MTA2, RBBP5, STT3A, GSTK1, HBA1, LHFPL6, CASP7, TRIM5, PLTP, NUTF2,
ZW10, XKR8, ZMIZ1

Decreased expression (17):
- PARP2 (poly(ADP-ribose) polymerase 2)
- CCNB1 (cyclin B1)
- HMG20B (high mobility group 20B)
- TLCD3A (TLC domain containing 3A)
- NLRP4 (NLR family pyrin domain containing 4)
- PLK1 (polo like kinase 1)
- HS2ST1 (heparan sulfate 2-O-sulfotransferase 1)
- SLC5A6 (solute carrier family 5 member 6)
- GDF15 (growth differentiation factor 15)
- NGRN (neugrin, neurite outgrowth associated)
- METTL17 (methyltransferase like 17)
- RPA3 (replication protein A3)
- SORBS3 (sorbin and SH3 domain containing 3)
- ADGRL3 (adhesion G protein-coupled receptor L3)
- MGAT4A (alpha-1,3-mannosyl-glycoprotein 4-beta-N-acetylglucosaminyltransferase A)
- FAM169A (family with sequence similarity 169 member A)
- BCHE (butyrylcholinesterase)
